Organism: Homo sapiens
Source: Harmonizome dataset CM4AI KOLF21J CRISPRi Gene Perturbation Atlas
Set type: gene perturbation
Association: gene-gene perturbation associations by differential expression of gene A following perturbation of gene B
Measurement: gene expression by RNA-seq

Increased expression (176):
ART4, CACNA2D4, LY96, BAAT, HLA-DQA1, LRRIQ3, FGF18, KLHL1, ASZ1, CDK20, GDF6, TP63, UNC13C, CCDC177, KCTD4, TDO2, PTX3, KHDC3L, CACNG1, CRB1, ARRDC4, ASPA, ZNF614, SLC9A2, CCL5,
UCP1, SFTPB, MTAP, TTLL8, SPDEF, CYP4B1, SMCO1, CHRNA10, ABCA4, NMUR1, LOC105378220, MYL3, RPEL1, MRC1, S100A3, COPZ2, DLL4, PRSS36, DBH, ZEB2, TMEM176B, TMPRSS7, MYZAP, RD3, SIM1,
SPRY1, PROP1, ELFN2, H2BC1, GUCY1A1, TMEM225B, CIMAP1B, NOTCH2NLB, CPNE8-AS1, LY6S-AS1, OR1R1, TMPRSS3, LEKR1, SPINK4, GPR52, COLEC10, KLHL35, FPR2, PRKAG3, COX7A1, ZNF436, IL12RB1, GGT5, SLC22A25, LECT2,
GLIPR1L2, C7orf57, PNPLA1, SPATA31G1, GJC2, C2CD4A, C2CD4D, CCDC27, FIBIN, GABRR2, MAB21L3, TPSB2, HAVCR1, SRD5A2, HMGCS2, OAZ3, GOLGA6B, WFDC6, MAP3K19, PCDHGA3, BAHCC1, GBX2, HPGDS, SLC25A31, CYP2D6,
CCNI2, SLC4A1, PRR35, TBX1, KLK4, SST, COL6A5, LRRK2, ZCCHC18, IFITM5, C2orf66, ICAM1, CD8A, ANXA1, PPP1R3A, TEX38, GALNT15, TRIM22, PLEKHS1, FIGLA, KCNK16, LAMP5, LOXL4, LPA, MMP1,
ADGRF5, ZKSCAN3, ADGRF4, BANF2, RGSL1, PXT1, JOSD2, LPAR6, E2F4, BZW1, UBE3D, LRRC55, LRWD1, UBE2B, AMACR, SLC4A11, ERVFRD-1, CNTFR, MINDY1, ZNF420, RAG1, ZNF561, ATCAY, ZNF713, SLC35A4,
GRK4, IFIT2, MOCS1, SLC2A12, P3H3, NFKBIE, KPNB1, ATP1B1, KCNH4, STIL, POLR3H, LRRTM4, ZNF527, RASGEF1C, ARCN1, ENTPD5, ZNF707, VSNL1, GPR137B, ZNG1A, CTHRC1, SNTA1, ABCB10, DACT2, SLC2A3,
ZNF513

Decreased expression (108):
- GPATCH11 (G-patch domain containing 11)
- CD79B (CD79b molecule)
- CD37 (CD37 molecule)
- ZNF501 (zinc finger protein 501)
- PPP2R5D (protein phosphatase 2 regulatory subunit B'delta)
- C2CD4C (C2 calcium dependent domain containing 4C)
- AMBP (alpha-1-microglobulin/bikunin precursor)
- TMEM62 (transmembrane protein 62)
- TRIM58 (tripartite motif containing 58)
- LIPT2-AS1 (LIPT2 antisense RNA 1)
- DCHS2 (dachsous cadherin-related 2)
- TYMP (thymidine phosphorylase)
- PPM1M (protein phosphatase, Mg2+/Mn2+ dependent 1M)
- KRT19 (keratin 19)
- AOC2 (amine oxidase copper containing 2)
- EXO1 (exonuclease 1)
- SEC22A (SEC22 homolog A, vesicle trafficking protein)
- SRP9 (signal recognition particle 9)
- SLC27A3 (solute carrier family 27 member 3)
- COQ3 (coenzyme Q3, methyltransferase)
- SMIM10L2A (small integral membrane protein 10 like 2A)
- NUTM2E (NUT family member 2E)
- SLC16A11 (solute carrier family 16 member 11)
- RNASE1 (ribonuclease A family member 1, pancreatic)
- TMEM184A (transmembrane protein 184A)
- VCX3B (variable charge X-linked 3B)
- MPPED1 (metallophosphoesterase domain containing 1)
- VDAC3 (voltage dependent anion channel 3)
- NOTCH2NLC (notch 2 N-terminal like C)
- OPN1SW (opsin 1, short wave sensitive)
- BHLHA9 (basic helix-loop-helix family member a9)
- MYL7 (myosin light chain 7)
- CD1D (CD1d molecule)
- IGFL4 (IGF like family member 4)
- TNFRSF6B (TNF receptor superfamily member 6b)
- SPMIP10 (sperm microtubule inner protein 10)
- ABCF2 (ATP binding cassette subfamily F member 2)
- LIPH (lipase H)
- B3GNT4 (UDP-GlcNAc:betaGal beta-1,3-N-acetylglucosaminyltransferase 4)
- SPX (spexin hormone)
- LDHC (lactate dehydrogenase C)
- RNF39 (ring finger protein 39)
- PTPN20 (protein tyrosine phosphatase non-receptor type 20)
- CITED1 (Cbp/p300 interacting transactivator with ED-rich tail 1)
- CEBPA (CCAAT enhancer binding protein alpha)
- MESP1 (mesoderm posterior bHLH transcription factor 1)
- CDH22 (cadherin 22)
- PHF2 (PHD finger protein 2)
- ECE2 (endothelin converting enzyme 2)
- APBB1IP (amyloid beta precursor protein binding family B member 1 interacting protein)
- CPO (carboxypeptidase O)
- NBPF8 (NBPF member 8)
- PLCD4 (phospholipase C delta 4)
- CRYBB3 (crystallin beta B3)
- SCNN1B (sodium channel epithelial 1 subunit beta)
- RGS3 (regulator of G protein signaling 3)
- SDHAF1 (succinate dehydrogenase complex assembly factor 1)
- TP73 (tumor protein p73)
- DDIT3 (DNA damage inducible transcript 3)
- NT5DC2 (5'-nucleotidase domain containing 2)
- CENPV (centromere protein V)
- DHCR24 (24-dehydrocholesterol reductase)
- PLA2G6 (phospholipase A2 group VI)
- CEL (carboxyl ester lipase)
- RAMACL (RNA guanine-7 methyltransferase activating subunit like)
- RFX8 (regulatory factor X8)
- RGPD2 (RANBP2 like and GRIP domain containing 2)
- MINAR1 (membrane integral NOTCH2 associated receptor 1)
- DNAJB11 (DnaJ heat shock protein family (Hsp40) member B11)
- CDV3 (CDV3 homolog)
- SOCS4 (suppressor of cytokine signaling 4)
- CDHR2 (cadherin related family member 2)
- CLDN1 (claudin 1)
- NPIPB2 (nuclear pore complex interacting protein family member B2)
- CCDC107 (coiled-coil domain containing 107)
- FARS2 (phenylalanyl-tRNA synthetase 2, mitochondrial)
- ILRUN (inflammation and lipid regulator with UBA-like and NBR1-like domains)
- TMEM147 (transmembrane protein 147)
- PPP1R14B (protein phosphatase 1 regulatory inhibitor subunit 14B)
- CLASP2 (cytoplasmic linker associated protein 2)
- GRK6 (G protein-coupled receptor kinase 6)
- SNTB1 (syntrophin beta 1)
- EXOSC7 (exosome component 7)
- STMN1 (stathmin 1)
- NOC4L (nucleolar complex associated 4 homolog)
- MBD1 (methyl-CpG binding domain protein 1)
- TPT1 (tumor protein, translationally-controlled 1)
- S100A10 (S100 calcium binding protein A10)
- ZNF607 (zinc finger protein 607)
- PRRT1 (proline rich transmembrane protein 1)
- LRRC19 (leucine rich repeat containing 19)
- IL15RA (interleukin 15 receptor subunit alpha)
- GABRB1 (gamma-aminobutyric acid type A receptor subunit beta1)
- SUB1 (SUB1 regulator of transcription)
- CTSC (cathepsin C)
- JUNB (JunB proto-oncogene, AP-1 transcription factor subunit)
- VWA8 (von Willebrand factor A domain containing 8)
- XPO5 (exportin 5)
- THAP6 (THAP domain containing 6)
- SF3B5 (splicing factor 3b subunit 5)
- PEPD (peptidase D)
- SFXN2 (sideroflexin 2)
- AZIN1 (antizyme inhibitor 1)
- RABGGTA (Rab geranylgeranyltransferase subunit alpha)
- FAAP24 (FA core complex associated protein 24)
- TNFRSF25 (TNF receptor superfamily member 25)
- EMILIN2 (elastin microfibril interfacer 2)
- CAPN1 (calpain 1)

Gene list: EYA4
EYA transcriptional coactivator and phosphatase 4. This gene encodes a member of the eyes absent (EYA) family of proteins. The encoded protein may act as a transcriptional activator through its protein phosphatase activity, and it may be important for eye development, and for continued function of the mature organ of Corti. Mutations in this gene are associated with postlingual, progressive, autosomal dominant hearing loss at the deafness, autosomal dominant non-syndromic sensorineural 10 locus. The encoded protein is also a putative oncogene that mediates DNA repair, apoptosis, and innate immunity following DNA damage, cellular damage, and viral attack. Defects in this gene are also associated with dilated cardiomyopathy 1J. Alternative splicing results in multiple transcript variants encoding distinct isoforms. [provided by RefSeq, Jul 2014] (NCBI Entrez Gene Database, 2070)
